Gene list: CRCGN011_HEPG2_24H:F08
Species: Homo sapiens
Database: Harmonizome dataset Carcinogenome Chemical Perturbation Carcinogenicity Signatures
Description: DMSO perturbation at 24 h in HEPG2 (Carcinogenome)
Set type: small molecule perturbation
Association: gene-small molecule perturbation associations by differential expression of gene following small molecule perturbation
Measurement: gene expression by L1000 assay

Increased expression (49):
- CASP2 (caspase 2)
- NUDT9 (nudix hydrolase 9)
- CIAO3 (cytosolic iron-sulfur assembly component 3)
- CXCL2 (C-X-C motif chemokine ligand 2)
- BLMH (bleomycin hydrolase)
- ABCC5 (ATP binding cassette subfamily C member 5)
- E2F2 (E2F transcription factor 2)
- MTA2 (metastasis associated 1 family member 2)
- ABHD6 (abhydrolase domain containing 6, acylglycerol lipase)
- EIF2S3 (eukaryotic translation initiation factor 2 subunit gamma)
- CHN1 (chimerin 1)
- IKBKE (inhibitor of nuclear factor kappa B kinase subunit epsilon)
- SOCS2 (suppressor of cytokine signaling 2)
- NUTF2 (nuclear transport factor 2)
- SSBP2 (single stranded DNA binding protein 2)
- SSR3 (signal sequence receptor subunit 3)
- STT3A (STT3 oligosaccharyltransferase complex catalytic subunit A)
- GATA3 (GATA binding protein 3)
- COL11A1 (collagen type XI alpha 1 chain)
- OSTF1 (osteoclast stimulating factor 1)
- EIF5AL1 (eukaryotic translation initiation factor 5A like 1)
- SPTAN1 (spectrin alpha, non-erythrocytic 1)
- RBBP5 (RB binding protein 5, histone lysine methyltransferase complex subunit)
- PCDH17 (protocadherin 17)
- MMP2 (matrix metallopeptidase 2)
- GINS4 (GINS complex subunit 4)
- GUK1 (guanylate kinase 1)
- HNRNPL (heterogeneous nuclear ribonucleoprotein L)
- WDR76 (WD repeat domain 76)
- YOD1 (YOD1 deubiquitinase)
- PLA2G4A (phospholipase A2 group IVA)
- PRPF39 (pre-mRNA processing factor 39)
- UBA6 (ubiquitin like modifier activating enzyme 6)
- CSF3 (colony stimulating factor 3)
- MDM4 (MDM4 regulator of p53)
- CYCS (cytochrome c, somatic)
- RNF125 (ring finger protein 125)
- CTNNB1 (catenin beta 1)
- FNDC11 (fibronectin type III domain containing 11)
- ACBD3 (acyl-CoA binding domain containing 3)
- OVOL1 (ovo like transcriptional repressor 1)
- STRN3 (striatin 3)
- UGT2B28 (UDP glucuronosyltransferase family 2 member B28)
- SLC27A3 (solute carrier family 27 member 3)
- NKAPD1 (NKAP domain containing 1)
- PLSCR3 (phospholipid scramblase 3)
- PAQR3 (progestin and adipoQ receptor family member 3)
- H2BC21 (H2B clustered histone 21)
- DYRK3 (dual specificity tyrosine phosphorylation regulated kinase 3)

Decreased expression (34):
- ST6GALNAC2 (ST6 N-acetylgalactosaminide alpha-2,6-sialyltransferase 2)
- CCNB2 (cyclin B2)
- LDHD (lactate dehydrogenase D)
- HSD17B11 (hydroxysteroid 17-beta dehydrogenase 11)
- ADI1 (acireductone dioxygenase 1)
- HAT1 (histone acetyltransferase 1)
- FBXL12 (F-box and leucine rich repeat protein 12)
- ZDHHC6 (zDHHC palmitoyltransferase 6)
- YME1L1 (YME1 like 1 ATPase)
- DHRS7 (dehydrogenase/reductase 7)
- DNAJA3 (DnaJ heat shock protein family (Hsp40) member A3)
- YTHDF1 (YTH N6-methyladenosine RNA binding protein F1)
- OXA1L (OXA1L mitochondrial inner membrane insertase)
- PEG10 (paternally expressed 10)
- NVL (nuclear VCP like)
- PCNA (proliferating cell nuclear antigen)
- ITFG1 (integrin alpha FG-GAP repeat containing 1)
- RRP12 (ribosomal RNA processing 12 homolog)
- GRWD1 (glutamate rich WD repeat containing 1)
- SNX11 (sorting nexin 11)
- LAPTM4B (lysosomal protein transmembrane 4 beta)
- VDAC1 (voltage dependent anion channel 1)
- PTPRK (protein tyrosine phosphatase receptor type K)
- TYK2 (tyrosine kinase 2)
- INPP1 (inositol polyphosphate-1-phosphatase)
- NRIP1 (nuclear receptor interacting protein 1)
- ASXL2 (ASXL transcriptional regulator 2)
- TTC27 (tetratricopeptide repeat domain 27)
- NPLOC4 (NPL4 homolog, ubiquitin recognition factor)
- SLC25A12 (solute carrier family 25 member 12)
- DNMBP (dynamin binding protein)
- MMS19 (MMS19 cytosolic iron-sulfur assembly component)
- C2CD2 (C2 calcium dependent domain containing 2)
- BIN2 (bridging integrator 2)
